# CRCGN014_HEPG2_24H:M18

Organism: Homo sapiens
Source: Harmonizome dataset Carcinogenome Chemical Perturbation Carcinogenicity Signatures
Set type: small molecule perturbation
Association: gene-small molecule perturbation associations by differential expression of gene following small molecule perturbation
Measurement: gene expression by L1000 assay

(4-chloro-2-methylphenoxy)acetic acid 21.75 um perturbation at 24 h in HEPG2 (Carcinogenome)

Increased expression (21):
- GPER1 (G protein-coupled estrogen receptor 1)
- CARMIL1 (capping protein regulator and myosin 1 linker 1)
- BACE2 (beta-secretase 2)
- CIAO3 (cytosolic iron-sulfur assembly component 3)
- PNKP (polynucleotide kinase 3'-phosphatase)
- MAP7 (microtubule associated protein 7)
- PEX11A (peroxisomal biogenesis factor 11 alpha)
- GSTZ1 (glutathione S-transferase zeta 1)
- IDE (insulin degrading enzyme)
- PPARG (peroxisome proliferator activated receptor gamma)
- EZH2 (enhancer of zeste 2 polycomb repressive complex 2 subunit)
- SATB1 (SATB homeobox 1)
- CHN1 (chimerin 1)
- TNIP1 (TNFAIP3 interacting protein 1)
- SOCS2 (suppressor of cytokine signaling 2)
- NUDT9 (nudix hydrolase 9)
- ANTKMT (adenine nucleotide translocase lysine methyltransferase)
- GATA2 (GATA binding protein 2)
- CHEK2 (checkpoint kinase 2)
- MINPP1 (multiple inositol-polyphosphate phosphatase 1)
- PRPS2 (phosphoribosyl pyrophosphate synthetase 2)

Decreased expression (20):
TIMM9 ST6GALNAC2 GOLT1B LDHD CNDP2 ADI1 TLR4 CD320 WASHC4 TLCD3A FABP5 PKIG TCTN1 CCNB2 SLC15A3 ZW10 ERBB2 CLEC7A CDC50A SLC9A5
